Gene list: CPC008 PC3 6H-vu0418946-2-10.0
Species: Homo sapiens
Database: Enrichr library LINCS L1000 Chem Pert
Set type: genes differentially expressed after treatment with a drug or compound
Resource: https://clue.io/

Up-regulated or higher (46):
CYP2W1, CENPS, GRN, COL8A2, ERLIN1, ABCA4, ADH5, CCL25, ADAM11, ACTG1, CCDC59, AP2S1, PRCP, CPD, KIF5C, NFATC3, SNCA, CEP76, DYNC2LI1, AKT1, ARID5A, TLCD3A, UBQLN2, HSD17B11, UBE2C,
PPP1CA, MAIP1, CD244, FAIM, RBM15B, C2CD5, RAP1GAP, GRID2, TRIM13, GTF2H3, CDH3, FBXL12, C11orf71, BIRC2, COLGALT2, DCAF10, SLC27A3, PTK2B, ASRGL1, CBLL1, LRPAP1

Down-regulated or lower (8):
AFF1, AK2, ALPG, CCND2, CLN5, MYO1F, STAT5B, VIPAS39
